Norepinephrine (hydrochloride)_A549
Homo sapiens, Harmonizome dataset Tahoe Therapeutics Tahoe 100M Perturbation Atlas

Norepinephrine (hydrochloride) perturbation in A549 cell line (Tahoe Therapeutics)

Set type: drug perturbation
Association: gene-drug perturbation associations by differential expression of gene following drug perturbation
Measurement: gene expression by RNA-seq

Increased expression (100):
- CRIM1 (cysteine rich transmembrane BMP regulator 1)
- ARHGAP26 (Rho GTPase activating protein 26)
- SERPINE1 (serpin family E member 1)
- TBC1D8 (TBC1 domain family member 8)
- PDE4D (phosphodiesterase 4D)
- FNDC3B (fibronectin type III domain containing 3B)
- SMAD3 (SMAD family member 3)
- PABPC1 (poly(A) binding protein cytoplasmic 1)
- FTL (ferritin light chain)
- EPAS1 (endothelial PAS domain protein 1)
- PDE10A (phosphodiesterase 10A)
- KYNU (kynureninase)
- DGKD (diacylglycerol kinase delta)
- CYP24A1 (cytochrome P450 family 24 subfamily A member 1)
- ITGB1 (integrin subunit beta 1)
- PTMA (prothymosin alpha)
- TOP2A (DNA topoisomerase II alpha)
- FMNL2 (formin like 2)
- SPAG9 (sperm associated antigen 9)
- USP3 (ubiquitin specific peptidase 3)
- ANXA1 (annexin A1)
- ASPH (aspartate beta-hydroxylase)
- NAMPT (nicotinamide phosphoribosyltransferase)
- ABTB2 (ankyrin repeat and BTB domain containing 2)
- PHLDB2 (pleckstrin homology like domain family B member 2)
- RFFL (ring finger and FYVE like domain containing E3 ubiquitin protein ligase)
- TXNRD1 (thioredoxin reductase 1)
- SEMA3C (semaphorin 3C)
- SH3KBP1 (SH3 domain containing kinase binding protein 1)
- TRIO (trio Rho guanine nucleotide exchange factor)
- UBR5 (ubiquitin protein ligase E3 component n-recognin 5)
- CMIP (c-Maf inducing protein)
- ZSWIM6 (zinc finger SWIM-type containing 6)
- EIF4G2 (eukaryotic translation initiation factor 4 gamma 2)
- PLOD2 (procollagen-lysine,2-oxoglutarate 5-dioxygenase 2)
- DCBLD2 (discoidin, CUB and LCCL domain containing 2)
- PSD3 (pleckstrin and Sec7 domain containing 3)
- ELL2 (elongation factor for RNA polymerase II 2)
- NAP1L1 (nucleosome assembly protein 1 like 1)
- RICTOR (RPTOR independent companion of MTOR complex 2)
- DOCK4 (dedicator of cytokinesis 4)
- HNRNPA2B1 (heterogeneous nuclear ribonucleoprotein A2/B1)
- BIRC3 (baculoviral IAP repeat containing 3)
- MAML3 (mastermind like transcriptional coactivator 3)
- FAM107B (family with sequence similarity 107 member B)
- EXT1 (exostosin glycosyltransferase 1)
- BMP6 (bone morphogenetic protein 6)
- WWOX (WW domain containing oxidoreductase)
- PRKDC (protein kinase, DNA-activated, catalytic subunit)
- TOP1 (DNA topoisomerase I)
- SLC38A2 (solute carrier family 38 member 2)
- GRAMD1B (GRAM domain containing 1B)
- VEZT (vezatin, adherens junctions transmembrane protein)
- DOCK5 (dedicator of cytokinesis 5)
- NRIP1 (nuclear receptor interacting protein 1)
- JAK1 (Janus kinase 1)
- LGR4 (leucine rich repeat containing G protein-coupled receptor 4)
- MAP4K4 (mitogen-activated protein kinase kinase kinase kinase 4)
- HELZ (helicase with zinc finger)
- WWC1 (WW and C2 domain containing 1)
- IMMP2L (inner mitochondrial membrane peptidase subunit 2)
- CALM2 (calmodulin 2)
- AGFG1 (ArfGAP with FG repeats 1)
- PITPNC1 (phosphatidylinositol transfer protein cytoplasmic 1)
- SPTBN1 (spectrin beta, non-erythrocytic 1)
- WAC (WW domain containing adaptor with coiled-coil)
- MT2A (metallothionein 2A)
- MBNL1 (muscleblind like splicing regulator 1)
- RNF145 (ring finger protein 145)
- EREG (epiregulin)
- RHCG (Rh family C glycoprotein)
- RTN4 (reticulon 4)
- PTPRJ (protein tyrosine phosphatase receptor type J)
- PCBP2 (poly(rC) binding protein 2)
- LUC7L3 (LUC7 like 3 pre-mRNA splicing factor)
- FAT1 (FAT atypical cadherin 1)
- UBE2E1 (ubiquitin conjugating enzyme E2 E1)
- SSH1 (slingshot protein phosphatase 1)
- GAPDH (glyceraldehyde-3-phosphate dehydrogenase)
- ADGRG6 (adhesion G protein-coupled receptor G6)
- NUP58 (nucleoporin 58)
- NPM1 (nucleophosmin 1)
- TANC2 (tetratricopeptide repeat, ankyrin repeat and coiled-coil containing 2)
- UBE2E2 (ubiquitin conjugating enzyme E2 E2)
- DNAJC1 (DnaJ heat shock protein family (Hsp40) member C1)
- ATP13A3 (ATPase 13A3)
- ANGPTL4 (angiopoietin like 4)
- RIMKLB (ribosomal modification protein rimK like family member B)
- KRT7 (keratin 7)
- ATP2B1 (ATPase plasma membrane Ca2+ transporting 1)
- NCOA3 (nuclear receptor coactivator 3)
- GPRC5A (G protein-coupled receptor class C group 5 member A)
- GRB10 (growth factor receptor bound protein 10)
- RASA2 (RAS p21 protein activator 2)
- PUM2 (pumilio RNA binding family member 2)
- USP9X (ubiquitin specific peptidase 9 X-linked)
- GLS2 (glutaminase 2)
- NHS (NHS actin remodeling regulator)
- ADAM9 (ADAM metallopeptidase domain 9)
- EIF4A1 (eukaryotic translation initiation factor 4A1)

Decreased expression (100):
IGFBP3 AKAP12 MDM2 NDRG1 TMSB10 VIM HSPA5 AHNAK S100A6 AHNAK2 GBE1 HSP90B1 ANXA4 SLC35F3 GOLGB1 DAPK1 UACA P4HB EIF1 RIN2 RNF213 GFPT1 EFNA5 KCNMA1 ERN1
SIPA1L3 ZCCHC7 PYGL MON2 FNIP1 LAMB3 SAMD4A TPM4 ATG7 LAMC2 SLCO1B3-SLCO1B7 CAMTA1 GOLGA3 TM4SF1 CA12 HDLBP SEMA4B RAB1A HM13 RIGI URI1 PPP1R15A ZMYND8 BACE2 ZNF609
SQSTM1 LTBP4 HERC4 PLEC RAP1B GOLGA4 EFL1 PMM2 RAB2A CP STAT1 DHRSX CHD9 RABGEF1 TNS1 GOSR1 SLC25A51 EIF2AK3 SRRM2 HLA-B RALA MINDY2 RAI14 SHANK2 IFIT3
AKAP9 GNG4 TMEM263 GDI2 TAS2R14 SOD2 NDEL1 IFI6 FBXO11 PTGS2 OPTN AUTS2 PDIA5 BTG1 HERPUD1 NTRK3 UMAD1 C1D ITSN2 PCED1B TNS3 MACF1 RRBP1 FBXO17 EGFR
